Catechol-195 mg/kg in Saline-Rat-Kidney-5d
Rattus norvegicus, Enrichr library DrugMatrix

Set type: genes differentially expressed in rat or human cells and tissues after a compound
Resource: https://ntp.niehs.nih.gov/drugmatrix/

Up-regulated or higher (319):
Abhd14a, Acadl, Acadvl, Acsl4, Acsm2, Adamts1, Adi1, Ak4, Akr1b1, Amacr, Amfr, Ankrd37, Anxa1, Arf4, Arl1, Arl6, Arpc1a, Atp5pb, Atp6v0b, Atp6v1a, Atp6v1f, Atp6v1h, B3galnt1, Bbs2, Bckdhb,
Bdh2, Bkgd, Bola3, Bri3, Brk1, Brox, Btf3, C18h18orf32, C1galt1c1, C1h11orf58, C5h1orf174, C5h1orf210, Calm3, Calml4, Cbr4, Ccdc126, Ccni, Cct2, Ccz1, Cd63, Cdc50a, Cdo1, Ces1c, Chmp5, Churc1,
Ciao2a, Ciao2b, Cib1, Cisd1, Clns1a, Cltrn, Cmbl, Cmc1, Cnn3, Col4a5, Commd6, Comt, Cope, Cops9, Cox14, Cox7a2l, Cpt1a, Crb3, Creld2, Crym, Cstb, Ctsh, Ctsl, Cyb5a, Defb1,
Dnaja2, Dram2, Dusp11, Dusp7, Echs1, Eef1e1, Emc2, Emc3, Enpep, Eps8, Erlin1, Fam174a, Farsb, Fbxo9, Fcgrt, Folr1, Fxyd2, G0s2, G3bp2, Gabarap, Gadd45gip1, Gatm, Gbe1, Gchfr, Gclm,
Ggh, Glrx3, Glyatl2, Gnpnat1, Grhpr, Grpel1, Gsr, Gsta2, Gsta3, Gstp1, Guk1, Hadh, Hcfc1r1, Hdac6, Hddc3, Hibadh, Hif1a, Higd2a, Hnmt, Hnrnpk, Hoga1, Hpgd, Hprt1, Hsd17b10, Hspa8,
Hspe1, Iah1, Ibsp, Idh3g, Inmt, Irak2, Itm2c, Jade1, Kcna2, Kdelr2, Kiaa1191, Lactb2, Lage3, Lamtor1, Lamtor2, Lamtor3, Ldha, LOC494529, LOC690109, Lrp2, Ltap1, Luc7l2, Lypla1, Lyplal1, Macrod1,
Manf, Mat2b, Mccc1, Med21, Mgmt, Mgst1, Mpc1, Mrpl18, Mrpl32, Mrpl41, Mrpl53, Mrpl9, Mrps23, Mrps25, Mrps31, Mrps33, Mrps7, Msrb1, Mtch2, Mtx2, Nat8f3, Naxd, Ncbp1, Ndufb11, Ndufb8,
Ndufs2, Ndufv2, Nfe2l2, Nit2, Nme1, Nme2, Nme4, Nptn, Nr1h4, Nubp1, Nudt7, Ovca2, P4hb, Pabir1, Pacc1, Pdcd2, Pdcd6, Pdcd6ip, Pebp1, Perp, Pfdn1, Pfdn5, Pgcka1, Pip4k2c, Plaat3,
Plpbp, Pold4, Pole4, Polr2f, Polr2g, Pop5, Ppa1, Ppp1ca, Ppp1cc, Prkar1a, Prpsap2, Psma2, Psma5, Psma6, Psmb10, Psmb3, Psmb4, Psmd6, Ptpro, Rab11a, Rab5a, Rab5if, Ran, Rangrf, Rbis,
Rbm3, Rbp1, Ren, Retreg1, Retsat, RGD1564906, RGD1565157, Rhoc, Rida, Rnls, Rpl13a, Rpl32, Rpl35a, Rpl39, Rps10, Rps17, Rps20, Rps5, Rps8, Rpsa, Rsl1d1, S100a4, Sar1b, Sc5d, Scoc,
Scp2, Sctr, Sdhd, Sec11a, Sec11c, Selenof, Selenoh, Selenop, Serf2, Skic8, Slc22a1, Slc22a2, Slc25a10, Slc2a5, Slc30a9, Slc35b3, Slc7a9, Slco1a1, Smad5, Snrpb, Snw1, Sod1, Ssr2, Stmp1, Stradb,
Stt3b, Sub1, Suclg1, Sult1c2a, Tbca, Tceal8, Tgoln2, Thap4, Timm10, Timm21, Timm23, Tmed2, Tmed7, Tmem11, Tmem147, Tmem14c, Tmem205, Tmem208, Tmem223, Tmem50a, Tpd52l2, Trappc5, Trappc6a, Txn1, Txndc12,
Uba3, Ube2b, Ube2e2, Ube2v2, Ubl3, Ugp2, Umod, Uqcc2, Usp40, Vdac3, Vps25, Vps29, Washc3, Wfdc2, Yrdc, Ythdf3, Zfand6, Zfp746, Zfyve21

Down-regulated or lower (281):
Abcc4, Abhd14b, Abhd17c, Acaa2, Acadm, Acox1, Acss2, Acy1, Acyp1, Adam15, Adora3, Aifm1, Akap17a, Akr1a1, Akr7a3, Ankrd13c, Anpep, Anxa5, Ap2m1, Apcs, Apoe, Atp1b1, Atp5f1a, Atp5f1c, Atp5mc1,
Atp5mc2, Atp5mc3, Atp5po, Atp6ap2, Axin1, Banf1, Bckdk, Bet1, Bex3, Bmal1, C13h1orf115, Ca2, Calb1, Calm2, Canx, Cbs, Ccdc47, Ccn2, Cd74, Cdipt, Cfl1, Chst10, Cisd3, Clta, Coa5,
Col4a1, Col6a3, Coprs, Cops4, Cops6, Cotl1, Cp, Crat, Cryab, Csde1, Csrp1, Ctbp1, Ctdsp1, Cx3cl1, Cxcl12, Cyp2e1, Dab2ip, Dapk1, Ddit4l, Ddx24, Degs1, Depp1, Dpp4, Dpp7, Dusp2,
Eci3, Eef2, Efr3a, Eif4g2, Eif5b-ps1, Emc10, Epb41l5, Epcam, Espn, Etnk1, Fahd2a, Fam120a, Fam20c, Fbln5, Fbxw5, Fh, Fth1, Furin, G6pc1, Gars1, Gda, Gk, Glb1, Glmp, Glod5,
Glul, Gpr21, Gstt3, Haao, Hbs1l, Hexa, HIST1H4B, Hk1, Hmga2, Hmgn1, Hrg, Id3, Igfbp3, Igfbp5, Igsf11, Ip6k1, Irf2bpl, Kank1, Kdelr1, Klk1b3, Pnp, Kmt5a, Kptn, Lamp1, Ldhb,
Ldhd, LOC100125365, LOC302085, Lrpap1, Ltbp4, Map4k3, Marf1, Mbd3, Med1, Mesd, Mgat3, Micos10, Mif, Mpnd, Mpp1, Mpst, Mrfap1, Mxd4, Myh9, Napa, Ndrg1, Ndufa5, Ndufaf8, Nedd4, Nedd8,
Nfib, Nherf1, Nid2, Nit1, Nlgn2, Nop53, Npm1, Nrep, Osgin1, Oxa1l, Pah, Palm2akap2, Pccb, Pcolce, Pdia3, Pgap6, Pkig, Plau, Plpp3, Pnrc1, Popdc2, Ppp1r1a, Prodh2, Prph, Psat1,
Psmd2, Psme4, PTHR1, Ptprj, Pts, Pttg1ip, Pyroxd2, R3hcc1, Rab11fip5, Rab17, Rack1, Rarres2, Rbm10, Rbm8a, Rbpms2, RGD1561181, Rhcg, Rho, Rin2, Rnpep, Rpl10, Rpl10a, Rpl12, Rpl23, Rpl29,
Rpl6, Rps11, Rps15, Rraga, Rragd, Rrp1, RT1-Da, Rtl8a, Samm50, Sdcbp, Sdhb, Serp1, Serping1, Serpinh1, Sert1, Sf3b2, Sft2d2, Sgta, Slc16a1, Slc17a5, Slc19a1, Slc22a12, Slc25a3, Slc25a4, Slc3a1,
Slc4a4, Slc6a18, Slc6a8, Smpd1, Snx3, Sod2, Son, Sparc, Spp1, Sptbn1, Srrm2, Srsf5, Stat3, Stip1, Stmn1, Dst, Sumo3, Swi5, Sypl1, Tacr1, Tatdn2, Tcp1, Tff3, Thada, Tle5,
Tln1, Tmed9, Tmem134, Tmem141, Tmem252, Tmlhe, Tnfsf12, Tns1, Tor1b, Tpcn1, Tprg1l, Trak1, Trim28, Trim35, Tsc22d1, Tspan3, Tst, Tubb4b, Tubb5, Txnip, Use1, Uso1, Wbp1l, Wbp2, Wdfy1,
Wdr83os, Wsb2, Xpo7, Ythdf1, Zeb1, Zfp36l1
